Gene set: BRD-K67007076
Species: Homo sapiens
Database: Harmonizome dataset LINCS L1000 CMAP Chemical Perturbation Consensus Signatures
Set type: small molecule perturbation
Association: gene-small molecule associations by differential expression of gene following small molecule perturbation
Measurement: gene expression by L1000 assay

Increased expression (203):
MSRA, SERPINB10, SLC13A3, LGMN, HSPA4, HAO2, CASR, GHITM, CUBN, MPC2, HSPE1, RIDA, MDH1, CPEB1, HLA-DQA1, CLIC4, CD59, MS4A4A, FOLR2, LRRC59, APOE, LAMTOR5, FRYL, ADGRA3, NDUFV2,
PTP4A1, GTF2A2, CPM, OSBPL1A, PDCD6IP, HSP90AA1, DHFR, WHR1, SLC22A6, RAB1A, FGF9, HMGA2, SEL1L3, PIP4K2A, CTNNA1, ASH1L, CACYBP, CTSG, SRP14, RCHY1, SPP1, MS4A3, SH3GLB1, PPP2CB, SYT2,
CRYL1, STOM, SLC1A1, HOXA4, ACOT13, DNAJB9, OSTF1, CEBPD, TMEM14B, RAC2, USO1, GNG5, CD27, BEX4, A2M, CANX, RER1, KIDINS220, GNAI3, RSU1, HLA-DRB1, ZC3H15, SDHB, DPM1, STARD8,
S100B, BBOX1, AQP1, BCCIP, HSPB1, CNN3, PCBP1, ABCA1, RAB38, DCTN6, CDK7, SOX10, MAGEH1, ABITRAM, ZER1, SLC12A3, AP3B1, PTPN7, ATF6, ARMCX1, YWHAB, CD53, FGF1, PTH1R, SERP1,
GGH, CA2, BCAS2, FTL, CALB2, CDK2AP2, AMFR, EIF4H, MRPL18, CYB5A, LHFPL2, B2M, UMOD, ENPP2, RBBP4, FDX1, SEPTIN4, POGK, ATP5PF, MMADHC, KCNN3, FCGRT, DHRS9, ABTB2, ELF1,
GORASP2, TBCA, YWHAH, CDC50A, SF3B1, ARPC5, NFYA, FMO1, PDIA6, MMP8, RPS25, HADHB, LHX6, ITPKB, DPYS, LYVE1, FPR3, HSPH1, SLC17A5, COPA, NMD3, ANKS1B, HIPK1, DEF8, PRKRA,
IVNS1ABP, CYFIP1, UFC1, CREG1, ATP1A1, ITM2C, KMO, PRDX1, HMGN1, BHMT2, UBAP2L, SERPINI1, SLCO2B1, HSPA9, PRTN3, PAMR1, DAZAP2, SPCS1, PTAFR, RAB3GAP2, CRYAB, AKTIP, KCNA2, MOB4, CRYZ,
RNF130, TPRKB, TRAPPC6A, LTF, TREM2, PPP2CA, RPS20, AHSA1, MCFD2, TMED10, C14orf132, NPHS2, AKR1A1, PLD1, POLR2K, DNAH6, EDA, MYO5A, CHMP2A, SLC22A8, ILF2, NCKAP1L, PJA2, LAMTOR3, PGC,
QDPR, TXNRD1, CERS2

Decreased expression (216):
ZDHHC8BP, UTP14A, PPP2R3B, DDRGK1, CAMKK2, PLEKHF1, KNOP1, PHF20, ZNF148, BCL2L1, S1PR4, MYLK3, TEAD4, GNLY, E4F1, TM4SF20, IFNAR2, CEP63, NKAPD1, LILRP2, THSD4, PRF1, NDUFS6, GNPTAB, CPPED1,
TSSC4, TTC12, RABEP2, LILRA1, PANK2, TASP1, HS3ST3B1, TRAIP, SCO2, ANGEL2, CEP72, CDH10, NUCKS1, ZNF266, MICAL2, SNRNP35, VSIG10, H2AP, KLK2, OBP2A, CTSW, EXOSC10, GALNT6, ZNF79, FAHD2A,
BRD9, PF4V1, MLH3, CLOCK, PLSCR2, KLK3, PPBP, SMAD3, IFI35, PRPS1L1, KLRF1, CCR3, P3H4, ETAA1, RLN2, OSR2, NOP56, XYLT2, MSLN, CHST12, HCK, TSKS, NBL1, DDX4, PEX14,
KLF3-AS1, BRDT, TOP3A, BST2, NCKIPSD, SGF29, CNNM3, CDH17, BCAT2, CD1D, GRIK4, PRR5, TTBK2, PRKCA, AP5S1, NTHL1, IL7R, SLC18A1, VPS16, GPR39, ZBTB20, PAGE4, GLT8D1, PSMC3IP, PSORS1C1,
NACA4P, TMEM177, NDE1, CD320, FAM186A, CCN6, XPA, GGPS1, APOA1, XAF1, POMGNT1, ASGR1, POF1B, MTTP, MAP3K11, VSX1, NT5M, ELAC2, TAS2R9, FBXL15, SPATA6, SOAT2, SLC25A31, MAZ, PNPO,
DPEP3, CCN5, PARP12, PAEP, GPR157, ZNF764, FGF18, GSDMD, TRAPPC8, EXOSC1, RABL3, IL15, AFP, UPK3A, GSS, SLC4A8, GTSE1, ELF4, REG3A, UBA7, ZMYM1, NKX3-1, CREB5, MYO3A, PART1,
XAB2, GRIA4, PPEF1, YARS2, CTSF, SPOCK1, ADGRE2, CSTF1, POPDC2, ETV4, CDK5RAP1, CCNE1, TUBB1, TRIM8, CFP, POGLUT2, CPS1, GID4, PRMT7, PRPS2, COL16A1, KCNK15, ESF1, MKKS, WASL,
ZNF668, PSPC1, CEP112, ZNF606, PDGFA, INSL6, HOXD9, F7, PPP4R2, EYA4, NDUFB2-AS1, REG1B, REEP4, GAS2L1, CHRNB4, ZNF112, RRP7A, CNTN1, SYNGR4, ZNF544, ALPI, PMCH, CFTR, SLC25A30, ADO,
TNFAIP2, SEMA3F, MAN2C1, DKK1, RLN1, PRMT2IP, CLGN, MCAT, PTPRA, USP3, PPCDC, CARD10, FRAT1, TTLL5, CDADC1, TBC1D8
